# LJP008 HCC515 24H-GSK-J1-0.12

Organism: Homo sapiens
Source: Enrichr library LINCS L1000 Chem Pert
Set type: genes differentially expressed after treatment with a drug or compound
Resource: https://clue.io/

Up-regulated or higher (17):
CDA, CLGN, DHRS2, DLK1, HOXC6, IGF2BP3, IL13RA2, KIZ, LIMS1, LRP4, NLRP2, PHLDA1, PSPH, SLC27A2, SPRR1A, TCIM, TGFBI

Down-regulated or lower (41):
ADH1B, AGT, AK4, ALDH2, ATXN1, BEX1, CALD1, CCL19, CD36, CES1, CLU, CPD, CYP1B1, DSP, EPHA3, FMO2, HP, HYOU1, IFITM3, IGFBP2, IL7R, KANK1, KLF9, LTF, MAF,
NACC2, NPDC1, OLFM1, ORM1, POSTN, PTGDS, PTGIS, SCGB2A1, SELENOP, SLC1A3, TBC1D4, TF, TFAP2A, TLR4, TRBC1, XIST
